Set: ECSCR
Species: Homo sapiens
Database: Harmonizome dataset LINCS L1000 CMAP CRISPR Knockout Consensus Signatures
Description: endothelial cell surface expressed chemotaxis and apoptosis regulator. The protein encoded by this gene is primarily found in endothelial cells and blood vessels, where it is involved in cell shape changes and EGF-induced cell migration. It can enhance the activation of vascular endothelial growth factor receptor-2/kinase insert domain receptor and also promote the proteolysis of internalized kinase insert domain receptor. This gene may play a role in angiogenesis-related diseases. Alternative splicing results in multiple transcript variants. [provided by RefSeq, Jun 2014] (NCBI Entrez Gene Database, 641700)
Link: https://ncbi.nlm.nih.gov/gene/641700
Set type: gene perturbation
Association: gene-gene associations by differential expression of gene A following perturbation of gene B
Measurement: gene expression by L1000 assay

Increased expression (250):
SFRP1 RPS4Y1 HS2ST1 TFPI LSM5 SORL1 EIF1AY TMT1A KDM5D MGLL MT1H SSBP2 LYZ CXCL14 OLFM4 IL17RB STAT3 GATM C7 FKBP14 LMNB1 NID1 CFI FABP1 TSPAN8
CRABP1 CEACAM5 DLK1 LMO2 MT1HL1 PROM1 INSR NFIB COL14A1 HBB CXCL12 TIMM17B FHL1 KCNJ16 ADGRL2 EEF1A2 SLC24A3 PELI1 ARID4A POGLUT2 FKBP10 HELLS G0S2 DPYSL3 CD200
NLGN4X UCP2 LGALS13 DDX3Y IMPA2 ZFPM2 SCGB1D2 MT1F PAPSS2 KRT23 MT2A GPSM2 OLFM1 FBXO21 CCND2 CXCL1 NUCKS1 U2AF1 DRAM1 MT1G MT1E ARMCX2 TIMP1 HNRNPA0 GSTT1
GOLM1 ACAA1 PKIA CDH2 HNRNPM MYBL2 CEP170 ATP1A1 ACAT2 STXBP2 FARP1 COQ8A NOLC1 EHHADH HEY2 CALCA SPARC ID4 CYRIA IGF1 OSBPL11 PPP1R3C HNRNPA2B1 TSPYL5 PRKACA
DPEP1 RTN2 SERPINA3 OXTR LCP1 PTCH1 FABP7 TUBB2B PLIN2 ALB KCNJ15 CLDN10 FGFR1 MKNK2 CXCL2 PDIA3 TFDP1 ANPEP PCCA SYBU ANK2 VPS28 QPRT CXCL6 SYNM
SYNE2 ENPEP DMD NR2F1 SLC16A5 LPIN2 PTPRN2 GALNT6 GUCY2C ENO3 MT1X PXDN HAMP CSPG5 HGF ATP10B SEC61A1 DES ANP32E BAX NT5E TFF3 FUS PEG3 ZHX2
PTDSS1 IL27RA MYL2 ASAP1 WDTC1 ASF1B IFRD2 ABAT BMP6 TMED9 LRRC41 IGFBP5 ALDOB APOA1 PITX3 CNR1 COL3A1 CLDN3 ADAMTS3 DIRAS3 NDC80 TMEM176B ICMT GATAD2A RASSF2
LIPG AKAP8 IDH2 SDC2 SCGB2A2 HOMER1 C4BPA KIF14 PLCB4 ATP5F1D NAV2 ZFP36L1 ORM1 TBC1D4 NUDT9 AOX1 MSLN RELN SHCBP1 MDFIC FAM169A PLIN3 TNNC1 NLGN4Y KANK1
CD93 MMP16 MSN KLHL41 PBX1 AGT PPARG ACTA1 AQP9 PAK2 FBXW7 TRPS1 RNASET2 SLC39A8 YWHAE PGAP1 ACAA2 HNRNPD HNRNPA3 HPD FBP1 ST6GAL1 CTSZ ZYX ZMAT3
ERC1 ELAPOR1 DDB2 APOB UBE2E3 AFG3L2 TRIP13 PTPRE NTRK2 CEP43 BRD4 GAS1 ZBTB18 SRGN USP13 DACH1 C4BPB TMCC1 SEC62 CBX5 CPE PXMP2 XPNPEP1 EPRS1 PABPC4

Decreased expression (249):
XIC, MAP7, FIS1, COG7, CXCL10, COL4A5, TNFSF10, CXCL13, SPRED2, CXCL11, ALOX5AP, CD9, CST7, HPGD, TIMM22, RAB38, GZMA, CHAC1, IFI27, S100A9, TARP, IDO1, H2BC12, SMC1A, GPNMB,
DDIT3, GJA1, STEAP1, TIMP3, IFI44L, CXCL9, CSTA, MLPH, S100A2, APOBEC3G, ARPP19, PHLDA2, NPIPB3, DNAJB9, SFN, REXO2, PTP4A1, RPL10, LITAF, RNASE1, KRT6A, TPSAB1, VCAM1, NVL, KLRK1,
ELOVL5, ENPP2, ACOT13, PERP, CLGN, TRIB2, IFI6, TAX1BP3, CD48, CD8A, COMMD3, ACACA, CYB5A, CLDND1, RPS5, CPA3, DAAM2, MS4A6A, CLEC2B, H1-2, ENO2, DEPP1, TMEM14B, UCHL1, SAT1,
KYNU, SERPINI1, RALB, AKAP9, VSIG4, SLPI, HPGDS, ASNS, ORC5, LGALS8, CD69, CTSK, OLFML2A, SAR1B, PSMB9, COG5, CHMP5, CNPY3, KRT17, MICAL2, SLC38A6, KRT14, USP18, DXO, ITGAM,
OAS2, TSC22D1, APOC1, CAMK2N1, RRAGA, DUSP14, FTH1, MRPS16, MSMB, DNAJC12, STX8, RGCC, UBE2L6, RGS2, H2BC5, ST18, PSMC2, OFD1, CA8, TUBB4A, KIFAP3, CLEC3B, SLC25A16, PIEZO2, C1QA,
OAZ3, S100A4, TM7SF2, ATF3, SLC14A1, COMMD10, COMP, AHNAK2, HTRA1, HOXB2, CSF1, BAG2, DUSP2, CKS2, DSP, TMEM14A, PIR, SIDT1, ITGB4, TUBB2A, CCN3, NKX3-1, TMEM59, MPHOSPH8, TRIM16,
KRT5, TENT5C, ZNF410, SGPL1, FASN, FAM30A, ABCG1, FKBP11, PYCARD, REEP5, STK26, POLR1D, RANBP9, ATP6V1E1, DNAJB2, PSMD10, TMEM230, RSAD2, PPP1R15A, CD2, RNF125, CNIH4, DUSP5, RELB, SNAP25,
MYO1B, NR0B1, MRPL48, ERMP1, ATP5MF, PRSS23, SERPINB2, CASD1, IL18, C21orf91, ZNHIT1, TSPAN15, CD34, CRIPT, GZMK, MINDY3, IRF1, MYRF, GZMH, PFN2, UBL3, ADPRM, CCNB1IP1, TSKU, SNHG32,
SPINK2, CALCOCO2, CD59, POLR2G, ABCG2, SKP1, KRT81, AP1S2, LYRM4, PLK2, EPHA4, HDAC9, NPY, NXN, PRDX4, MYOF, GPX1, IDH3A, ENSA, TRIM37, ELL2, IRS2, KDM6A, POP4, C1QTNF3,
MGST3, MMP13, RGS1, VPS72, SEPTIN4, NEDD4, LRRC15, CST6, MEA1, HSPA6, NAMPT, S100A8, ITGAE, SULF1, POLR2J2, BLVRB, SIK1, SNAI2, ZNF394, RHOH, THBS1, SH3TC1, CCL5, AMZ2
